Screen: Cell-essential genes in LUDLU-1
Species: Homo sapiens
Database: BioGRID ORCS
Description: To identify gene hits at an FDR < 0.05, ORCS estimated FDRs for the CERES Avana dataset using customized gold-standard positive and negative sets of genes. The custom positive set included genes essential in at least 90% of cell lines in both the CERES Avana dataset (PMID:29083409) and the 10 lines included in Bertomeu et al. (PMID:29038160). The custom negative set included genes essential in zero cell lines from one of the two datasets and in <=10% of the other dataset.
Cells: LUDLU-1 (Lung Squamous Cell Carcinoma Cell Line)
Setup: Timecourse, 21 Days
Phenotype: cell proliferation
Library: Avana (CRISPRn, knockout, Cas9)
Format: Pool, negative selection
Genes scored: 17670
Analysis: CERES
Hit criterion: Score.2 (FDR) < 0.05
Study: Meyers RM (2017), PMID 29083409

Hits (1886):
POLR2L, RAN, EEF2, POLR3A, SS18L2, YRDC, SARS1, KIF11, NEDD1, ANKLE2, PHF5A, LSM2, SNRPD1, PSMA6, VPS25, PSMD14, KPNB1, CDC123, PSMD7, SOD1, CDC45, PSMB3, POLR2I, SNRNP200, WEE1,
CDC27, PSMA1, TXNL4A, RPS6, CHAF1B, RNGTT, TRNT1, SF3A1, INTS11, CCT3, TBC1D3C, SPC24, SNAPC3, CDC16, GINS2, RUVBL1, MYC, GUK1, MAK16, CIAO3, ETF1, POLR2B, YARS1, XAB2, ATP6V0C,
DTYMK, RPL4, GTF2B, CDC5L, POLR2E, SMU1, PSMB5, PMPCA, RPL12, DDB1, UBL5, PDRG1, PRPF19, KIF18A, CHMP6, TRAPPC3, MED30, MASTL, HAUS1, WDR43, RUVBL2, PCNA, DONSON, EIF2B3, SDE2,
RPS13, FARSB, MED8, RPL37, RNPC3, LUC7L3, CDC23, WDR82, CDCA8, ATP1A1, CHEK1, DBR1, PPWD1, RPS20, PRPF31, COPB1, SCAP, SNRPB, SNRPF, CDK1, SF1, ATP6V1B2, PLK1, BUB3, ESPL1,
AARS1, POLR2A, UTP15, PSMD6, HNRNPK, EIF2S1, WDR77, RPL11, CDK7, GPN1, ANAPC11, PSMA5, ALG11, MED1, SNU13, PRPF38A, RPS11, POLR3H, RABGGTB, PSMB6, SNAPC5, PAFAH1B1, MED11, PSMA3, RRM1,
SRSF7, SBDS, SNRPE, NSF, RRM2, SEC13, CNOT3, CDC7, ADSL, PPP2R1A, RAD9A, THAP1, DPAGT1, LSM7, PFDN2, PKMYT1, SRSF3, SF3B5, POLR1C, SPC25, ELL, EIF4A1, MTREX, BRF2, ANAPC2,
ATP6V1F, RBM22, RACK1, PRELID1, OSGEP, MTBP, POLE, PELO, POLR3B, DNAJC17, CLTC, USPL1, CKAP5, RPL18, DTL, NARS1, BIRC5, SF3B3, POLD3, HSPA5, RPS15A, POLR3K, ELOB, SFPQ, UTP4,
CDC20, MIS18A, CTCF, RPL7, TUBGCP2, RFC2, SEC61A1, POLR2J, DDX49, RPA1, NFS1, RPL23, PRPF38B, CIAO1, INTS6, LTO1, SF3B4, DUT, TOP2A, RSL24D1, NUDT21, TTC27, CCT4, YJU2, DHX37,
AIRIM, PSMA4, HAUS5, HSPA9, SUPT6H, GINS1, PRPF8, U2AF1, GEMIN5, SNAPC1, GTF3A, SNRPA1, DHDDS, RPL27, TIMELESS, POLR1A, VCP, TRIAP1, CFAP298, PSMD13, GPN2, PSMB4, EIF4A3, COPS5, PRMT1,
UXS1, RPL32, TUBG1, SF3A2, RPS16, CARS1, DCTN5, GSPT1, SRP54, EIF3G, POLR2D, XPO1, ATP6V0B, SRSF2, TARS1, RPL3, PPP1R12A, COPB2, SLU7, TRMT112, PUF60, PSMA2, CENPW, CHAF1A, SGO1,
RPS29, RPS9, DDX41, LRR1, ECD, EIF3I, INTS9, KARS1, XRCC6, GGPS1, EIF3A, NAA50, RRN3, RPL14, POLR2C, ANAPC4, SNRNP25, NUP85, RPL8, ALG1, NIP7, RPS24, EIF3CL, RCC1, TBCB,
VHL, PRIM1, CENATAC, SF3B1, ARIH1, H3C15, UBR4, RPL17, PRC1, TUT1, TSR1, RPLP0, NEDD8, METTL16, NDC80, RAD21, RABGGTA, ZMAT2, ISY1, SNAPC2, TBC1D3H, ATP2A2, DAD1, FAU, SNRPD2,
MED17, SPOUT1, PSMA7, TINF2, RPL5, EIF1AD, QARS1, FBL, PRELID3B, CCNA2, DNAJC9, MVK, RPS19, SUPT5H, EXOSC3, NIFK, PSMD4, NOP58, TUBB, ZMAT5, CDC37, CCT2, IMP4, USP5, BUD31,
TYMS, CLNS1A, POLR2K, ERH, CDCA5, CAPZB, PRPF6, MED4, NUF2, DYNC1H1, PSMB2, NCBP2, DHX15, RBM14, RFC3, RPL7A, NELFB, RPL24, TCP1, MED22, WNK1, CHMP2A, COPS8, RPL10A, ZPR1,
POLR1E, TANGO6, NUTF2, RPN1, BRD4, PSMC3, HNRNPM, MCM5, GINS4, SAP30BP, RRP12, STX4, PSMG4, SNRNP35, ELP3, NOC3L, PLK4, RPS28, PSMC5, PRMT5, RPLP2, ATP6V1A, HAUS6, CWC22, MCM7,
DHX8, NOP16, EIF3E, RPAP1, GTF2A2, MED9, RPA2, SYF2, SASS6, DMAP1, RPL9, SF3B2, TRAPPC11, DYNLRB1, NUP43, RBM25, RPAIN, DDX10, BANF1, ECT2, RPL19, HINFP, RPP21, NUS1, THOC7,
UBTF, CTDP1, CENPN, COPS6, CHCHD4, LYRM4, UPF1, RACGAP1, PPIE, CIAO2B, WDHD1, POLE2, COPA, MCM2, NCAPG, COPS4, PCBP2, GTPBP4, PDCD11, INTS3, YKT6, FOXD4, NMT1, ATP6V1G1, SNRPC,
RBM19, WBP11, COPS3, CLP1, SMG1, ELP6, RPL26, WDR5, U2AF2, ZNHIT2, POLR2F, PSMD1, EFTUD2, RSL1D1, ABCE1, THOC3, SSU72, ISCU, HSPE1, CRCP, DDX56, ELP5, CPSF4, WDR74, PELP1,
WDR12, URB1, CPSF1, GTF2E1, EIF5, RPS8, TRAPPC4, EXOSC10, PSMB7, HMGCS1, DYNC1I2, RBBP4, RPA3, DARS1, WDR18, SF3A3, SNRPG, KAT8, WARS1, DDX54, MAD2L2, WDR55, RPS14, CDK9, WDR75,
GNL2, PES1, SNW1, RPS17, HARS1, TAF1C, AGPAT1, POLR1B, SNRPB2, TRRAP, PPAT, ALG14, WDR7, RRS1, WDR3, PPP1R15B, CENPK, BUD23, RTTN, ZNF207, TRAPPC8, RPL35, YARS2, RAE1, PGD,
NSA2, IARS1, SMC3, DDX55, MDN1, PCBP1, PYROXD1, GPN3, RFT1, EXOSC2, UFD1, NFE2L2, GRB2, CSE1L, EIF2B2, BYSL, CPSF3, SAP18, SMN2, RPS18, NUP93, SACM1L, PSMD3, RRP7A, POTEG,
NRBP1, ANAPC1, MTOR, CNIH4, CHD4, RPL18A, RPL27A, H2BC11, KANSL3, MCM6, NACA, IPO7, URI1, USP36, CHERP, CCNH, NPLOC4, MCM4, SPRTN, LSM8, CCT8, MMS22L, SAE1, EBNA1BP2, BANP,
SLC39A7, OIP5, UBE2I, UPF2, ST20-MTHFS, ZBTB11, GPS1, PPP4C, GRPEL1, EIF4E, EIF3B, HYOU1, AFG3L2, SNIP1, POLR2G, TSPYL5, SNRNP27, PWP2, GET3, RBBP6, ARMC7, EIF3M, UFM1, CHCHD1, PHB2,
EXOSC8, SPDL1, ARL2, IPO13, MED7, LSM3, SNRPD3, VIRMA, IK, TRAPPC1, RPL31, ESS2, CDC40, KIN, MAD2L1, FBXO5, IPO11, TIMM17A, POLD1, HSPD1, SRBD1, NOL10, NOL9, EEF1A1, GMPPB,
TOMM22, FCF1, ANKRD20A2P, ILF3, NVL, CDC6, KIF23, GARS1, RPL15, SRSF1, AURKB, LSM4, PI4KA, PFDN6, ZNF830, UTP3, RPE, UBE2N, TBCD, SKA3, RPS23, MED18, STX5, RPF2, RNMT,
GAPDH, NOL6, BUB1B, NCBP1, MIS18BP1, PCID2, DHFR, DHPS, RPS12, NUP133, TXNL4B, PHB1, RPAP2, RPS3A, DDX42, INTS4, CMPK1, ARCN1, STXBP3, PSMD11, KRI1, IMP3, DPH3, RPS27A, MED26,
NRDC, PLRG1, MED6, EXOSC6, PSMC6, TMA16, DCTN6, SRP72, SYMPK, SBNO1, MMS19, ICE2, LONP1, HNRNPC, GNL3, UBE2L3, CCDC174, VPS41, ELAC2, EIF2B1, INCENP, RBBP5, SON, HDAC3, HNRNPL,
CTPS1, RBM17, NDOR1, SMC2, RPL37A, MCM3AP, LETM1, MBTPS1, RBM8A, NAT10, KRR1, DDX47, MARS1, PAXBP1, ACTL6A, ANAPC15, CUL2, SLC2A1, VARS1, UTP20, SNF8, RCL1, NAA15, RPS15, TMED7,
PABPN1, KRABD5, PAF1, SCD, PSMB1, PPP1R8, GGTLC2, NAPA, POP5, YJU2B, SEH1L, MAT2A, POLA2, TBCA, HEATR1, MYBL2, TERF2, MNAT1, EIF2B4, PPARGC1B, TRAPPC5, ALG2, DDX20, ATP6V1E1, RBM39,
TOPBP1, MVD, GTF2H1, PCF11, SMARCB1, RPL36, DDOST, CEP192, NUP160, SUPV3L1, CRNKL1, CENPA, AHCTF1, TUBGCP4, NOP2, PPIL2, RPL23A, RPS25, NFYC, TNPO3, RPP14, TARDBP, PAM16, TEDC1, RPL13,
CMTR1, RPF1, TGS1, PPP2CA, CEP43, SRRM1, PPAN, AURKA, PREB, RTCB, CACTIN, GTF2E2, DCAF15, KTI12, NUBP1, MPHOSPH10, FNTB, INTS1, EIF3D, RBMXL1, CDT1, JAZF1, RPS5, RMP64, HAMP,
GABPA, EPRS1, TXN, DNAAF10, PPIL4, PPP6C, DHX33, VMA12, NUBP2, DBF4, RAD17, NOB1, BMS1, AKIRIN2, UBA3, SENP6, AFG2B, HNRNPH1, RAB6A, GINS3, SNRNP70, PMPCB, TTK, ZBTB35, RANGAP1,
NRF1, TONSL, PMM2, UBE2M, CPSF2, TSG101, TOMM40, ATP6V1C1, GOSR2, PRPF3, STRAP, PHAX, LRRC37A3, SPATA31A6, NOP14, EIF3F, UBA5, NOP10, HJURP, RPS2, NMD3, NOP9, ALDOA, NUDC, CNOT1,
GEMIN6, LSM6, VPS28, TERF1, SART3, BRIX1, PPA1, STX18, CSTF1, SRP19, GMPS, CFLAR, NAE1, ZNF559, STIL, CHORDC1, EP400, CDK6, THOC5, TPX2, ZNF492, TAF6, TTI2, GET1, SSRP1,
SHQ1, RINT1, MRPL21, INTS5, PRPF40A, RTF2, HIRA, PSMC1, CIAPIN1, NCAPD3, SLC4A7, AGAP6, RPP40, RPSA, SF3B6, ARGLU1, NLE1, CSTF3, ZC3H8, RPTOR, NUDT4, ILF2, UQCRH, DDX24, IARS2,
VPS13D, TBL3, GNB1L, SGF29, TOP3A, TIMM10, ACTR6, NOTCH2NLA, LTV1, RPP30, ERCC2, SNAPC4, WDR70, TICRR, SUPT16H, ATP6V1H, KLC2, ELP1, GBF1, TFRC, UBC, MCM3, GJA3, DDX11, BCLAF1,
BORA, TUBGCP3, SEC61G, SMC4, PMF1, COG3, PTPN23, ORC1, ZNF574, POLR1H, UTP11, HAUS3, DHX9, DHX16, PSMG3, CENPC, VMA22, OSTC, POLR3F, TTC1, MRPS21, ORC6, UBA52, ACLY, ZNG1B,
MTPAP, TFIP11, SMNDC1, RNPS1, NHP2, NUP214, TOE1, TUBA1C, PGS1, TAF5, CDK11A, PABPC1, ALG1L1P, PSMD2, U2SURP, SLC7A6OS, FARSA, PIK3C3, MED10, EEF2KMT, ACTR8, NBPF3, ZCCHC9, NUP98, TFDP1,
RIOK2, PWP1, CTR9, AFG2A, NRDE2, TIMM44, IFITM3, RFC5, CCDC51, COPZ1, KCMF1, ATRIP, SMG6, CENPT, TTC4, TICAM2, TAF7, TUBGCP6, DDX18, EXOSC9, YBX1, SUGP1, NOP56, WDR24, FMC1-LUC7L2,
NOC4L, NOP53, AQP7, TRIT1, PAK1IP1, HMGCR, EMC3, TBCC, CDC73, SRSF10, CSNK2B, IRS2, ATR, DR1, AQR, RBM28, EXOSC4, MRPL39, POLR3E, GFER, CYCS, RPAP3, SRP68, EXOSC5, MRPL33,
RRP1, DNM1L, UBA2, METTL14, NXF1, PSMD12, SPCS3, RPL17-C18orf32, POLR3D, PPP1R10, GTF2H4, RPL34, BIRC6, MRPL12, FGF10, ANAPC10, GAK, MFN2, RGPD6, LCE1C, POLR2H, INTS7, FIP1L1, HMGN2, EPN3,
XRCC5, PRPF18, YEATS4, RIOK1, RPS3, COX7C, EFL1, CEBPZ, HMGB1, DNAJC8, DCTN4, NDUFS5, TIMM13, FAM25G, PPY, NUP205, RPL36AL, THOC1, ZNG1C, EWSR1, ANAPC5, C3orf38, MOCS3, NUCB1, MED25,
MED28, CDIPT, CAD, SMG5, KAT5, RPN2, GEMIN4, RBAK-RBAKDN, NOL8, NELFA, TELO2, TUBGCP5, LINC03124, RPL38, IPO9, GTF2F2, LARS1, ACTR10, XPO5, TOMM20, MED29, DNM2, H2BC13, GTF3C2, CEP131,
TMED8, EIF6, PSMD8, PSMC4, RBM48, MRPL10, ELOC, EAF1, ZWINT, ZBTB17, IFT70A, MRGBP, IFITM2, PAICS, MARS2, PNPT1, DDX51, GOLGA6A, BDP1, KRTAP5-7, H2BC14, ACTR2, EIF4B, CHMP7, OR1D2,
PRPF4, POLD2, RARS1, MAU2, HAUS8, MRPL57, NCAPH2, VPS51, ATP5F1B, ATF4, NUP88, SKA1, BCL2L1, EIF5A, IMPDH2, PDCD2, H3C13, SNAP23, SOCS3, MFAP1, THAP11, PPP2R3C, 729574, SRCAP, NCAPG2,
RUMY2, RBBP8, UMPS, RNF14, EXOSC7, CCT7, CDC42, CAND1, SKP2, MRPL45, VPS18, GTF3C6, SDC1, MYO1H, NPAT, PSME1, POLR1F, CSDE1, DHFR2, RBX1, FAM32A, SMARCA4, NPIPA1, EIF4G1, MRPL4,
SART1, MED21, SCFD1, TAMM41, HNRNPU, GLE1, C19orf53, MED15, GTF2A1, OR1J1, KRTAP4-2, SKP1, FAM86B1, TADA3, SETD1A, MAP3K7, COP1, HAUS4, TSEN2, EEF1G, INS, LSG1, NOL12, YAE1, METAP1,
CCNK, COX17, NGDN, EMC7, SRP14, LENG8, MST1, PKM, MRPL53, PTBP1, TMEM258, UTP18, SEC63, RPS7, BRF1, BUD13, SURF6, INTS2, ZNHIT6, TPP2, ASF1B, RPL6, TLN1, CHMP4B, SRP9,
ATIC, OTOP1, PPP4R2, SLC7A5, KIF20A, TRIP13, ATP6V1D, BRCA2, CLSPN, POP1, PLA2G10, GTF3C1, PDAP1, TARS2, PDE4DIP, INTS8, PFAS, TMSB10, KRT10, TUBB8, H2AC12, UGCG, SDHD, TIPIN, METAP2,
TSEN54, UQCRFS1, THG1L, CCND1, ZNF687, TPR, PTDSS1, WWTR1, ZNF442, UBAP1, SNRNP40, ZFP69B, MRPL15, TBP, H2BC4, NFYB, NBEAL1, VMP1, GTF2F1, CWC27, SKIC8, SLC35B1, DCTN3, BARD1, RPL41,
ACIN1, TMED2, ABCF1, MEPCE, TRPV3, H2AC4, CYC1, AK6, IGSF3, SRSF11, GART, NDUFA11, TUBD1, CENPH, RHOA, SDHB, TEDC2, CCND3, MRPS23, GALP, PPP1R7, CNN2, ROMO1, MIS12, RPS19BP1,
MYADM, CINP, CDK2, ITGB7, C9orf78, MRTO4, RRP15, EXOSC1, NAA35, USP7, CCAR1, DOHH, FEN1, PCYT1A, NELFCD, TAF1B, TMEM165, UFL1, GOLGA6L6, SFSWAP, AHCYL1, NHLRC2, DDX23, H2BC6, TOP1,
RRAGA, PPP1R2, TTI1, ZNF407, ZNF382, OR5K2, TAF2, FASN, MRPL14, SARS2, BOP1, ZCRB1, PISD, CXXC1, OGDH, BNIP1, SGO2, COX6C, NAPG, SPDYE1, ZNF253, RNF40, TKT, SLC25A3, HLA-C,
TCOF1, EIF3H, ASH2L, STRN, TAPT1, CPSF6, IGF1R, RPS27, URM1, ABCG1, PTPN11, MRPL49, HECTD1, CTNNBL1, TAF10, CHMP3, ZNF816-ZNF321P, ZFP57, NUP62, CFD, BCAR1, GLMN, PC, TNNT2, MED24,
MRPL18, EARS2, NCAPD2, CCDC59, REV3L, NPHS1, ADRM1, WDR46, MED19, DCLRE1B, ALG8, NPB, PTCD3, HGS, AGAP5, GEMIN7, ZNF317, ISCA2, AHCY, ICE1, CAP1, PPIL1, RNF168, SNUPN, YPEL5,
ARRB1, CCDC86, CWC25, UBE2C, RFX5, ATP5MF, NBAS, CPOX, EMC1, SRFBP1, DDX27, ACTR1B, PTPA, TBC1D3B, STARD7, UGP2, TRPM7, SYT1, PYM1, ATP5F1E, POGZ, VPS35, NUP54, CPAP, IGSF5,
CAMLG, USP37, MRPS27, PPP2R2A, RANBP2, RPL29, MRPL43, SAMD4B, HYPK, MRPL41, EXOC3, UQCR10, UQCRC1, INTS14, SRRM2, RPLP1, FDPS, NDUFB4, COX5B, MSTO1, LRRC37B, NUCLEOLIN, LIN54, SLC39A10, BUB1,
SYS1, HSPE1-MOB4, TRMT5, HSD17B12, MAD2L1BP, CHMP5, FNBP4, TRAIP, EIF4G2, UROD, POU5F1B, ZC3H18, CPAMD8, ARL4D, BRCA1, NR2C2AP, AP1B1, WDR73, VPS33A, NASP, ENSA, RAD51, POLR3C, ZNF254, OR7D4,
CCT5, NOL11, DAP3, DHODH, SLC9B1, HOXD13, YTHDC1, NDUFB6, STRIP1, KDM2A, USP39, SMARCE1, TPT1, GTF2H2C, MRPS16, MRPS5, GGT1, NUP107, MRPL27, OLFML3, TUBE1, CENPP, EFR3A, TBCE, VEZT,
OR11H1, CBX1, CEP85, MED20, TIAL1, ACHE, FPGS, ADNP, CHLSN, COG2, CLASRP, ATP5ME, TUBA3D, CSNK1A1, OR2T3, ARGFX, SEC16A, WDR48, DNAJA3, ZFP90, RAB7A, SLC33A1, MRPS14, RFFL, HEMK2,
WTAP, SLC7A8, MRPL3, RPL28, LSM5, EXOC7, ELP2, DET1, WDR25, GRWD1, COASY, CMKLR1, RAB10, TACC3, ZBTB7A, OR1E2, TAF8, DIS3, FOXD4L6, PSMG1, PNKP, OR7A10, DDX5, CA9, ZNF468,
RBM42, UTP23, NKAPD1, NPIPA5, RFC4, MYBBP1A, MRPS31, CRACD, DDX19B, EEF1B2, ATP1B3, MTRNR2L8, MRPS10, CA5A, MRPL38, BCAS2, TNNT1, FARS2, H2AC20, UBE2R2, ACO2, PPP1R11, YY1, SEZ6, ANKRD49,
MTRNR2L1, ATP5F1D, LIN9, ANGEL1, ZNHIT3, CCNL1, ETFB, KRT18, ZSCAN20, H2AC13, NOTCH3, PHF12, DCTN2, OR4S1, EPC2, PHKG1, MED16, DDX46, CEP135, CRKL, KDM8, COA7, NSMCE3, KIF27, SOD2,
ELOA3BP, ZNF629, TIMM23, MRPL16, PPM1E, ANKRD54, MZT1, COPS2, STON1-GTF2A1L, AMY2A, URB2, DPF2, SPCS2, COL11A2, STT3A, KATNB1, SREBF1, OR2M3, NDUFB3, NDUFA2, GOLGA8R, C1D, NOL7, USF2, UBQLN4,
ABHD11, ZNF658, EIF1, NDUFAB1, TRAF2, VARS2, HAPLN2, SERBP1, RTRAF, NDUFAF3, EPOP, USP10, UBA6, ERCC3, MCMBP, MLST8, EIF2B5, NCAPH, DLST, LRPPRC, SUMO2, DICER1, CRLS1, MRPS11, MRPS22,
MOG, MRPL35, ST20, TOR2A, DIMT1, METTL1, AP1G1, ATP5PB, GSDMA, CRIPT, DENR, SDHA, PROCA1, RARS2, RPIA, GSTT2B, LSM10, UQCRC2, RNF20, GYS1, NOC2L, OR7A17, NOLC1, UBXN4, ACOT12,
HCRTR1, MKNK1, GTF2H3, NPEPPS, MRPL13, TSFM, XRN2, OR1J4, DLG1, PPP1CB, KCNC3, CNOT2, MRPL54, KRTAP9-4, SNRNP48, OR8D1, RFK, OR10Z1, TUBA1A, TPRKB, MCRS1, C8orf33, GOLGA8K, ZNF676, COX5A,
MMACHC, ADAT2, MRPL34, CRIPTO, LSM11, OST4, RMI1, RAD51D, SRPRB, PPRC1, NUP155, WDR83OS, MINDY2, HNRNPA1L2, CCNC, CTU2, CRTC3, CRTC2, MRPS35, CXCL14, NPM1, CLK2, TP53RK, RPRD2, SEM1,
NUDCD3, CR1L, MRPS6, ACACA, PSD4, TMEM184A, DNAJC11, UTP25, MED27, TAF6L, SRPRA, SDHC, OR4F4, ANAPC13, CDC42SE1, TULP1, RPP38, DOLK, COPE, RRP9, B3GNT2, TFAP4, NAA20, CYFIP1, UAP1,
CFDP1, CTAGE9, PARS2, COQ4, H2AC18, DDX52, DOLPP1, SLC4A5, GLTPD2, OGFR, OR6F1, DDX19A, TRIM28, HAT1, CCT6A, SUCO, GUCA2A, EP300, C1QBP, RPL30, C1orf74, PPIAL4G, PSAT1, H2BC18, MRPL37,
NDUFB8, ZBTB7B, UBE2S, MRPL55, BIRC2, TRIP6, FBXW11, BTBD9, PDCD6, DDX59, COXFA4, USP8, SAMM50, ZNF728, EGFR, SPRR2G, WSCD2, DNTTIP2, STIMATE-MUSTN1, CEP68, PSMC2, HAPSTR1, MIB1, KBTBD2, DSN1,
CRAMP1, JAK1, DSCR4, LCE1E, METTL3, FOXL2, COX15, COPG1, EGLN2, WBP1, LST1, DGCR8, DPH6, CWF19L2, SMARCA5, STAT5A, CBLN1, OR4N2, FURIN, PPIAL4D, CDRT15P3, RFC1, NCKAP1, VPS37C, RNF5,
CHKA, CNOT9, SDAD1, TAF1A, AARS2, CNP, YJEFN3, CDH1, PCDH1, PPAN-P2RY11, CHTOP, DHX36, FAHD2A, ESF1, CTU1, DMAC1, UBR5, FAM120A2P, PABIR1, KANSL1, EGLN3, NPIPB5, FAM133B, H2AC8, AGBL4,
MINDY1, PEF1, NBPF15, NOS1AP, DPM2, BRD8, CUL7, PDCD7, MRPL9, VPS37A, KXD1, HARS2, CFAP20, H2AZ1, GFPT1, GPAT2, RHPN1, COG4, OR2T5, UBE2D3, KRT17, SETD2, GLRX5, ELP4, ZNF763,
RTF1, RAB11FIP4, TEN1, ENO1, HAO2, SAP130, E4F1, AATF, TNPO1, RHOQ, SARNP, OTX1, GRAMD1A, WAC, DNAJA1, NFRKB, MICOS10, GAR1, ACTB, CYP2A13, METTL17, ABT1, WDR54, PPP6R3, MRPS34,
RPUSD4, ZNF169, GDA, NDC1, PTP4A1, CHTF8, CORO2A, SEC61B, RPS21, ALG6, MRPL51
